Gene set: CPC006 HT29 24H-BRD-K19295594-11.1
Species: Homo sapiens
Database: Enrichr library LINCS L1000 Chem Pert
Set type: genes differentially expressed after treatment with a drug or compound
Resource: https://clue.io/

Up-regulated or higher (69):
- ABR (ABR activator of RhoGEF and GTPase)
- ACOX1 (acyl-CoA oxidase 1)
- ADCY2 (adenylate cyclase 2)
- ADH5 (alcohol dehydrogenase 5 (class III), chi polypeptide)
- ANAPC5 (anaphase promoting complex subunit 5)
- APOE (apolipoprotein E)
- APOOL (apolipoprotein O like)
- ARHGDIA (Rho GDP dissociation inhibitor alpha)
- ARID5A (AT-rich interaction domain 5A)
- ASRGL1 (asparaginase and isoaspartyl peptidase 1)
- ASS1 (argininosuccinate synthase 1)
- BTBD2 (BTB domain containing 2)
- C2CD5 (C2 calcium dependent domain containing 5)
- CBLL1 (Cbl proto-oncogene like 1)
- CCL25 (C-C motif chemokine ligand 25)
- CCND2 (cyclin D2)
- CDC14A (cell division cycle 14A)
- CDH3 (cadherin 3)
- CEP104 (centrosomal protein 104)
- CEP76 (centrosomal protein 76)
- CFAP68 (cilia and flagella associated protein 68)
- CLIP1 (CAP-Gly domain containing linker protein 1)
- CNOT3 (CCR4-NOT transcription complex subunit 3)
- COL8A2 (collagen type VIII alpha 2 chain)
- CPA4 (carboxypeptidase A4)
- CPD (carboxypeptidase D)
- CRYGB (crystallin gamma B)
- CYP2W1 (cytochrome P450 family 2 subfamily W member 1)
- DNAH9 (dynein axonemal heavy chain 9)
- DNAJC6 (DnaJ heat shock protein family (Hsp40) member C6)
- DNASE1L2 (deoxyribonuclease 1 like 2)
- DRD2 (dopamine receptor D2)
- DYNC2LI1 (dynein cytoplasmic 2 light intermediate chain 1)
- DYRK3 (dual specificity tyrosine phosphorylation regulated kinase 3)
- FBXO7 (F-box protein 7)
- GRID2 (glutamate ionotropic receptor delta type subunit 2)
- GYS1 (glycogen synthase 1)
- HDC (histidine decarboxylase)
- HEY1 (hes related family bHLH transcription factor with YRPW motif 1)
- HUNK (hormonally up-regulated Neu-associated kinase)
- HUS1 (HUS1 checkpoint clamp component)
- IDUA (alpha-L-iduronidase)
- JUN (Jun proto-oncogene, AP-1 transcription factor subunit)
- KAZALD1 (Kazal type serine peptidase inhibitor domain 1)
- KCNQ1 (potassium voltage-gated channel subfamily Q member 1)
- KERA (keratocan)
- KRT5 (keratin 5)
- MAB21L1 (mab-21 like 1)
- MAIP1 (matrix AAA peptidase interacting protein 1)
- NRG1 (neuregulin 1)
- OGT (O-linked N-acetylglucosamine (GlcNAc) transferase)
- OR10J1 (olfactory receptor family 10 subfamily J member 1)
- PAX4 (paired box 4)
- PCDH7 (protocadherin 7)
- PLCE1 (phospholipase C epsilon 1)
- PTGDR (prostaglandin D2 receptor)
- PTPRC (protein tyrosine phosphatase receptor type C)
- RBM15B (RNA binding motif protein 15B)
- RBM42 (RNA binding motif protein 42)
- RRP8 (ribosomal RNA processing 8)
- SIGLEC8 (sialic acid binding Ig like lectin 8)
- SNCA (synuclein alpha)
- STAMBP (STAM binding protein)
- STX1A (syntaxin 1A)
- TANC2 (tetratricopeptide repeat, ankyrin repeat and coiled-coil containing 2)
- TANK (TRAF family member associated NFKB activator)
- TRIM13 (tripartite motif containing 13)
- UNC93B1 (unc-93B1 regulator of TLR signaling)
- XPNPEP2 (X-prolyl aminopeptidase 2)

Down-regulated or lower (26):
HCN2 ADCY2 ARL1 CHD3 CACNA1I BBX GMIP ATP5F1D ARL6IP4 CCND3 DCAF8 AHNAK DLGAP1 ITGB4 ELK4 FKBP1A ADRA1A ATF4 FAM135A CREBBP DSP ALDH3B1 BBS4 DDR1 SKIC2
ACTB
